Relugolix_SW 900
Homo sapiens, Harmonizome dataset Tahoe Therapeutics Tahoe 100M Perturbation Atlas

Relugolix perturbation in SW 900 cell line (Tahoe Therapeutics)

Set type: drug perturbation
Association: gene-drug perturbation associations by differential expression of gene following drug perturbation
Measurement: gene expression by RNA-seq

Increased expression (100):
GBE1, TRIO, HSP90AA1, FAM13A, NDRG1, VEGFA, KCNMA1, ANXA5, MYOF, LIMCH1, HIVEP2, SLC5A3, ENO1, PAG1, TPM3, PRELID2, PLOD2, CD109, NFE2L1, GPRC5A, SLC2A3, FHIP1A, PPP1R15A, MTR, DOCK5,
PTK2, RYBP, HSPA8, ARRDC3, RIOK3, HSP90AB1, DHX9, STC2, PSD3, ESYT2, KDM7A, BNIP3L, FAT1, STC1, SFPQ, RNF145, FLNB, RAB8B, FOSL1, IGF2, XPO1, NAMPT, HNRNPA3, PPFIBP1, HOOK2,
USP12, UBA6, HNRNPDL, RAD51B, NBAS, ASPH, TAC4, SPATS2L, NCOR2, TPD52, DNAJC5, CRLS1, LYST, PPP3R1, PTPRD, KLF7, MRPS6, ITPR1, ZNF148, PPP1CB, PTPRM, C1orf21, NGLY1, NFKB1, HSPA9,
UBE2O, CELSR1, YWHAG, MYO1B, CHD1, UAP1, E2F7, FBXO32, MBIP, YAP1, CEP250, FHIT, SF3B1, GRB10, SPTBN1, SPICE1, LAMC2, RIC1, MBOAT2, PDCD6IP, CDK19, PDIA4, RAB18, ANXA1, PIAS2

Decreased expression (100):
- GAPDH (glyceraldehyde-3-phosphate dehydrogenase)
- PTGS2 (prostaglandin-endoperoxide synthase 2)
- CYP1B1 (cytochrome P450 family 1 subfamily B member 1)
- NRG1 (neuregulin 1)
- SQSTM1 (sequestosome 1)
- EXT1 (exostosin glycosyltransferase 1)
- PTMA (prothymosin alpha)
- TMSB10 (thymosin beta 10)
- VCL (vinculin)
- FTL (ferritin light chain)
- GLIS3 (GLIS family zinc finger 3)
- HMGA2 (high mobility group AT-hook 2)
- FN1 (fibronectin 1)
- SYT1 (synaptotagmin 1)
- RPS6 (ribosomal protein S6)
- OSMR (oncostatin M receptor)
- NTN4 (netrin 4)
- CANX (calnexin)
- FTH1 (ferritin heavy chain 1)
- HSP90B1 (heat shock protein 90 beta family member 1)
- ABCA1 (ATP binding cassette subfamily A member 1)
- MT2A (metallothionein 2A)
- HLA-B (major histocompatibility complex, class I, B)
- ATP2B1 (ATPase plasma membrane Ca2+ transporting 1)
- TMEM156 (transmembrane protein 156)
- ITGA1 (integrin subunit alpha 1)
- NRP1 (neuropilin 1)
- S100A6 (S100 calcium binding protein A6)
- KCNQ5 (potassium voltage-gated channel subfamily Q member 5)
- ZC3HAV1 (zinc finger CCCH-type containing, antiviral 1)
- CDH11 (cadherin 11)
- RPL35A (ribosomal protein L35a)
- TPT1 (tumor protein, translationally-controlled 1)
- VIM (vimentin)
- HSPA5 (heat shock protein family A (Hsp70) member 5)
- PABPC1 (poly(A) binding protein cytoplasmic 1)
- IFI27 (interferon alpha inducible protein 27)
- RPL31 (ribosomal protein L31)
- PALLD (palladin, cytoskeletal associated protein)
- ASH1L (ASH1 like histone lysine methyltransferase)
- MBD5 (methyl-CpG binding domain protein 5)
- SMURF2 (SMAD specific E3 ubiquitin protein ligase 2)
- KSR1 (kinase suppressor of ras 1)
- MKLN1 (muskelin 1)
- ARL6IP1 (ARL6 interacting reticulophagy regulator 1)
- ZSWIM6 (zinc finger SWIM-type containing 6)
- RPLP1 (ribosomal protein lateral stalk subunit P1)
- VMP1 (vacuole membrane protein 1)
- LOC102724023 (glutamine amidotransferase class 1 domain containing 3B)
- RAB31 (RAB31, member RAS oncogene family)
- EFNA5 (ephrin A5)
- B4GALT5 (beta-1,4-galactosyltransferase 5)
- ZCCHC7 (zinc finger CCHC-type containing 7)
- ARHGAP35 (Rho GTPase activating protein 35)
- FOXP1 (forkhead box P1)
- RERE (arginine-glutamic acid dipeptide repeats)
- AEBP2 (AE binding protein 2)
- EIF1 (eukaryotic translation initiation factor 1)
- AOPEP (aminopeptidase O (putative))
- SEPTIN9 (septin 9)
- TBC1D8 (TBC1 domain family member 8)
- CPEB4 (cytoplasmic polyadenylation element binding protein 4)
- ETV1 (ETS variant transcription factor 1)
- NCOA7 (nuclear receptor coactivator 7)
- NHS (NHS actin remodeling regulator)
- NXN (nucleoredoxin)
- SEC31A (SEC31 homolog A, COPII component)
- BPTF (bromodomain PHD finger transcription factor)
- HDLBP (high density lipoprotein binding protein)
- SIPA1L1 (signal induced proliferation associated 1 like 1)
- SCD (stearoyl-CoA desaturase)
- BICD1 (BICD cargo adaptor 1)
- RPL37 (ribosomal protein L37)
- ANKHD1 (ankyrin repeat and KH domain containing 1)
- TNS3 (tensin 3)
- HIPK2 (homeodomain interacting protein kinase 2)
- RPS27 (ribosomal protein S27)
- ANKRD28 (ankyrin repeat domain 28)
- JMJD1C (jumonji domain containing 1C)
- RPL19 (ribosomal protein L19)
- HS2ST1 (heparan sulfate 2-O-sulfotransferase 1)
- HIF1A (hypoxia inducible factor 1 subunit alpha)
- RPS16 (ribosomal protein S16)
- GPCPD1 (glycerophosphocholine phosphodiesterase 1)
- RPS6KC1 (ribosomal protein S6 kinase C1)
- SOS1 (SOS Ras/Rac guanine nucleotide exchange factor 1)
- HNRNPH1 (heterogeneous nuclear ribonucleoprotein H1)
- SMOX (spermine oxidase)
- PTPRE (protein tyrosine phosphatase receptor type E)
- KLHL5 (kelch like family member 5)
- LOC112694756 (uncharaterized LOC112694756)
- PLCB1 (phospholipase C beta 1)
- ARPC2 (actin related protein 2/3 complex subunit 2)
- RPL34 (ribosomal protein L34)
- RPS24 (ribosomal protein S24)
- MON2 (MON2 regulator of endosome-to-Golgi trafficking)
- RAB10 (RAB10, member RAS oncogene family)
- TNRC6B (trinucleotide repeat containing adaptor 6B)
- SSH1 (slingshot protein phosphatase 1)
- SMIM14 (small integral membrane protein 14)
